GSE158632 2 V 0 OXYQUINOLINE HUMAN
Homo sapiens, Enrichr library RummaGEO DrugPerturbations 2025

Study: GSE158632
Set type: genes differentially expressed after treatment with a drug or compound
Resource: https://rummageo.com/

Up-regulated or higher (1682):
NANOS3, CASP4, ABCA2, KCNJ14, TBC1D2, PEAK1, FRY, PRKD3, PLSCR3, ARHGEF2, BAIAP2L1, DHX32, FKBP15, BCKDHA, ST6GALNAC4, GFUS, PLXNA2, CLDN3, NDC80, PDIA4, BRCA2, MED15, ETF1, PATJ, UFD1,
IGSF3, SLC75A1, KLRC2, BIRC6, CSPG4, SMIM29, HNF4G, CLN6, TGIF1, SDR16C5, COPB1, TMC5, CPEB4, SHC1, S100A11, KCNK6, DDIT4, MARK4, RABAC1, IL22RA1, CUEDC1, EVPL, NT5C3A, CALCOCO1, CWC25,
GBP2, FNBP1L, NOTCH1, UBA1, FBXO41, GALNT14, TMEM140, PLAG1, HOXB3, ETS2, ZNF655, FRMD8, OR51E1, DMTF1, SERPINB1, RTN4R, CNRIP1, KIF2C, SNTB1, RBM33, BBX, S100A6, AHI1, DAZAP1, GNG5,
BID, SLC2A12, SPNS1, P2RY2, SOWAHB, PTPN3, STK10, SMURF1, USP32, ABCB8, SLC25A1, ARRDC4, RIOK3, PDE6D, IDH2, RPL4, SLITRK6, SYTL1, TFE3, MBNL2, YIF1B, ATF4, ZNF827, NUDT22, MLEC,
DHRS3, SLC12A7, OGT, AAGAB, LIME1, PFKFB2, BLTP1, OAZ2, KDM1B, POF1B, CA12, URI1, GPR137B, RNF2, SLCO1B1, ATP2C2, TNIK, CIMIP2C, CDPF1, ABCA7, SIRT2, TMUB1, ARFIP2, TOR1AIP1, ALDH1A3,
USPL1, TSPAN1, ARHGAP32, GNG12, SH3GLB1, FNDC3B, ARFGEF1, CTDSPL2, CEACAM1, DMXL2, BICRAL, PHF11, PELI1, TCIRG1, POU2AF2, TNRC18, MYL12A, MST1R, GRPEL2, PYGB, ATXN1, TNK2, RBBP8, PCDH1, GIPC1,
CREB3L1, NUP88, APLP1, SMAD6, RHOC, RFX3, LDAF1, ANKRD29, ZBTB20, CNOT3, SWI5, MYO9B, CCDC14, LPIN2, PKNOX1, HAX1, TMC6, DDAH2, PHF1, JMY, FAM131B, RASSF3, FPGS, PER1, XBP1,
PAK4, QPCT, KIAA0232, BAHD1, SERF2, MAPK6, SNRPA1, TLNRD1, PIERCE2, OTUD4, SH3TC1, SLC5A1, MGLL, LAD1, TAF13, NPLOC4, UBE2T, POLGARF, ANKRD10, NAPSA, SPDEF, ZDHHC11B, ANXA11, PELO, COL17A1,
NECTIN4, FARP2, TMEM65, ZNF558, SUN2, GPX8, CEP72, FANCG, FAM50A, CANT1, ODF2L, MED13, OXR1, TNFRSF21, IMPDH1, SKAP1, SMAD2, SLC37A1, ZDHHC23, HYOU1, FAAP20, CHRM3, TOX2, PSIP1, LPCAT4,
NFKBIE, TRIP12, ITGB4, KLF13, VIRMA, SLC16A3, FOXK1, TFPI, KANSL1L, ZNF865, NARS1, PHLDA2, GUK1, SRP72, KNL1, CCDC32, ERCC1, TRIOBP, KLK11, LTBP3, MRPS10, NFKBIB, HNRNPUL1, TOR4A, KNSTRN,
RAB25, PRG2, CSTB, NCOA7, C8orf76, TFDP1, RNF168, MIDEAS, TKT, MYB, HMGA1, ATP7A, CLCA4, ANKRD50, CEP170, AGRN, PRSS12, IFIT2, EFL1, MARS1, DNAJC21, TMEM54, IFNB1, CISD2, UBQLN2,
STX1A, HIP1, MICAL1, SDHAF1, IFNL2, DCBLD2, MTHFD1L, AKT1S1, SDCBP, HOXA13, NDUFB9, CEMIP2, SLC35C1, RPN1, WDTC1, DOK7, ZFAND3, CAPN5, SLC10A3, METAP1, SPPL2A, SAMD12, ADAP1, UNC45A, GPBP1L1,
ENPP4, HECA, RFFL, ANLN, DENND3, MZF1, NEURL3, NCKAP5L, HSF1, TRIM38, MANF, SPATA13, F5, HJURP, CALML4, GRSF1, GFOD2, ACSL5, TRABD, DVL1, PATL1, CDCA7L, MEF2A, GRINA, RBM15,
ADAM15, PGCKA1, CDC42BPA, VANGL2, CLDN7, LPCAT1, APOL2, BMP4, CSDE1, TRIM8, TRIM31, RARG, PMEPA1, RLIM, ZFP36, ERMP1, CNTROB, TSEN34, ASAP1, TP53BP1, PSME4, BCAP31, GABRP, MIA3, ING1,
TPM2, COG7, RNASEK, EPRS1, TM4SF4, TSC22D4, VPS18, OSGIN1, MCTP2, ELOA, MAN2A2, CRIP2, SYF2, PLEKHO2, ABLIM3, PABPC1, STK39, WASHC5, PLA2G4A, MKNK1, CLMB, GNB5, GJB2, AQP5, GRHL3,
H2AZ1, ADCY4, PSAT1, MFSD6, TSC22D1, SKIL, ARHGEF38, SLC30A7, PSMA4, HCFC1, AEN, ARHGEF28, STEAP2, SIGIRR, STAMBPL1, PRRG1, SYT13, TBC1D17, ISL1, LRWD1, PSMD8, RRAS, SLC52A3, BET1L, FXYD5,
GTPBP2, DTL, GPX2, KMT5C, LIPE, NIPAL3, RINL, ARF1, SATB1, ADNP2, RGS16, OSBPL9, CHIC1, MINK1, TSPAN3, ITM2C, KPNA2, ALMS1, EPHA2, CAPN8, CDYL2, B4GALNT1, SYNGR3, TAX1BP1, BAIAP3,
U2AF2, LAMA4, NUP98, UNC13D, ITGAV, FKBP5, DCUN1D4, USP8, GJB4, CSNK1G1, CEACAM5, EIF2A, PSMB2, ZNF185, PPA1, EIF3H, CDK2AP2, HDAC1, TNPO3, NECTIN2, GPT2, ATG9A, AVL9, MTURN, TBC1D30,
EPS8, FBP1, LRBA, BUB1B, ABCD1, GULP1, SMG9, EIF4H, SLC22A3, GATA2, SLC4A2, HOXA10, MLXIPL, SERPINE2, OSBP, NELFB, WNT2B, TNFSF15, WDR19, RGPD1, RHBDF1, KLF5, USF2, MTA1, POLM,
ZNF609, MCRIP1, RASSF10, PPP1R1B, PKN1, ZNF106, SSU72, SPAG4, NHERF2, GPR158, DMPK, CAP1, NEMP1, GCLC, C9orf152, VPS13A, KDM7A, IQGAP3, MLLT3, SIAH2, RFX7, ECT2, SLC41A1, HOXB9, GPRIN3,
RAPGEF3, TMEM178B, C13orf46, CKS1B, GSTT1, TMEM62, SH3BP4, PTK6, BAZ2A, CALB2, UBA2, PAX4, SLC25A29, ALPK3, ULBP3, TMEM165, AMMECR1, LIMS2, ZZZ3, SERPINB6, SYNRG, GADD45A, PARP4, CCDC28A, DGKH,
NFKB2, ATP6V0B, CACNB3, TRAF5, ANKIB1, SCAF1, PCBP2, PLPP2, BSDC1, PLEC, CTSD, RELT, MXI1, RCAN3, LUZP1, CLPTM1L, ZNF592, LRATD2, SERPINB5, CLASRP, PPP1R13L, JAG2, ANKH, TCF12, NAA20,
KIF21B, BLACAT1, BTBD1, BICDL2, ILRUN, SPRED1, PRICKLE3, GCLM, DHX40, MISP, TPM1, THOC2, MIER1, MGAT5, SF1, PWWP2B, IL15, DPEP1, WWP1, LFNG, TBCB, RAP1GAP, EFR3A, SPINT1, FZD6,
ECPAS, PNPLA2, ESRP1, MAP3K2, PDS5B, NNMT, RNASEH2A, TMCC3, PRNP, TMEM59, GFPT1, GOLGA2, ATXN7L3, TNNT1, KLHDC10, MED30, HMGN2, PLS1, SMC5, PALD1, UBE2M, TGFB1, MTMR1, B4GALNT3, RHPN2,
UGT1A1, SRXN1, PTPDC1, TMEM184B, CCDC9B, IL15RA, CHD4, PITPNM3, PRMT1, WBP2, CATSPER1, SLC45A4, MBD6, EPHB3, H1-10, PFN2, TBC1D1, TAPBP, RANBP9, SPINT2, SLC25A22, MUC13, TRIM25, RHEB, SYBU,
ZNG1E, VOPP1, WFDC2, KDM5C, AXIN2, SYVN1, SMARCA2, CXCL11, EPS8L1, EYA3, GNAI3, SNUPN, TCEA1, GRAMD1B, CRYBG3, EOLA2, POGK, MOB3C, GNAI1, NIPAL2, MRNIP, CDYL, PANX2, NIBAN1, ZSCAN12,
NUP62CL, CNOT12, FGF9, FRRS1, ANTXR2, CDK8, LRCH1, MAP3K20, RAB20, FAM149A, TMOD2, WDR1, PROCR, MYOM3, NFIB, PPARG, AKT2, OGA, BUD23, CEP55, FBXO42, ZDHHC8, TANC1, STAG2, BAX,
CHEK2, TICAM1, CACNB1, EZH2, APOL1, COL16A1, KDELR1, GGCT, ARHGEF16, IL1RN, ERAP2, DMWD, AGTPBP1, EPHB4, SH3BP2, VASP, ZNF628, ESAM, KMT2B, CAPZB, SEC61A1, TMEM184A, SRPRA, BLOC1S3, LRP10,
TWF2, TMEM9, IFIH1, UBL4A, TINAGL1, MGAT4B, GNA15, ADAM19, MTFR1, AK3, DAND5, PLSCR1, EIF2AK1, EEF1D, LIPG, FA2H, YBX3, CA9, POLK, FOXK2, C6orf62, FAM91A1, PLEKHM2, STIM2, CAPNS1,
ZNRF3, DBNDD2, P4HB, TP53, MUC5AC, NPAS2, HSPA4L, SBNO2, ZBTB7C, ELOVL1, AGAP1, ZMIZ1, ARHGEF5, CYTH2, TJP2, SHMT2, ZWILCH, SP100, ZC3HAV1, WSB2, PRC1, ADAM17, HPCAL1, PPP2R5C, ALOX5,
CARD19, STAU2, PTGS1, NUP62, MRGPRE, SMURF2, MUC20, PHLDA1, ADIPOR1, TRPM5, BBC3, CTSZ, SEPTIN2, SERINC2, COPG1, LOXL4, VSIG2, B3GALT5, AP3S2, NCAPG2, RELB, ZYX, AK2, ZNF516, ABCG2,
EXOSC8, ARRDC1, ZDHHC21, CLIP1, ID1, UGT1A3, GAS2L1, DUSP8, EIF4A1, PHC2, AARS1, IRF1, WDR62, FAM120A, SLC7A5, CAPZA1, CEP89, MECP2, ACVR1, LIG4, ACACA, CLK3, UBR4, SLC25A15, DNASE1L1,
SP140L, RNF6, COPZ1, RAB1B, SRSF11, CIC, PPA2, HNRNPF, ASAP2, LIMCH1, UBXN1, RANBP6, PRR12, SLC35F2, KRT80, NQO1, MKNK2, ZBTB11, CIB1, ARVCF, ADAM8, PCNX2, CCNDBP1, PPP1R16A, AHDC1,
TSPO, TBC1D31, TENT4A, FUT1, IMPA1, MEIS2, UBE2J1, RNF144B, RNASET2, NCAPG, TXLNA, ETV5, ZBED6, SYNGAP1, MYRFL, PIM3, NOL3, PLAAT4, ARMCX3, CRYBB2, SMC1A, UBA6, CRABP2, BCL10, PEX11A,
KLHL2, TIMELESS, NFIX, GALE, IL36R, AP2B1, MTIF3, ARFGEF3, TM2D3, MICOS10-NBL1, VPS37B, ZNF703, SLC4A7, MYO18A, RGS3, VEZF1, FANK1, SMAP2, PPIB, PAN3, C19orf33, ATF6, ALCAM, PHLDA3, PCLAF,
LGALS4, CYP39A1, NAALADL2, BMAL2, GTF2H1, FICD, AVEN, PSENEN, DNASE2, SLC1A5, BCL2L13, STRN4, MARCHF3, ARHGAP29, PHLDB1, PTK2, POT1, PIH1D1, UPP1, KRTAP5-1, GDI1, GRIPAP1, TALDO1, MRPL55, HLA-A,
KLK12, ABHD17B, PML, SHKBP1, CDKN2A, SAE1, LIF, PTAR1, TNFRSF12A, CLCF1, TMEM53, TAF15, HDAC8, EPS8L3, EIF4B, CYSTM1, PALLD, MICAL2, EPB41, DUSP4, MPG, STXBP1, ZMIZ2, MAP2K1, SCNN1A,
REPS2, PARP12, CBX4, SH3TC2, SERTAD1, FBXO46, LEMD1, TIPARP, ZBTB7A, RSPH3, CDC25B, HDAC5, TBC1D25, NTMT1, EPS15, LARP1B, MAL2, DPCD, ABCC1, SEC14L3, TRNP1, MYO6, OBSCN, MICALL2, TOP2A,
GPR75-ASB3, AACS, PLEKHB1, PLXNA3, MAST2, GDA, SQSTM1, TPRG1L, PHC3, ONECUT2, DGKE, ATP6V1H, MADD, FGFRL1, RER1, ATXN2L, ZNF664, ZNF121, IFRD1, ADGRF1, ITPR3, RAC2, NGRN, ANKMY1, STIL,
NSD2, PAQR5, PYROXD1, ACTG1, PLK2, RMC1, MBD4, HLA-DMB, SYK, RHBDD1, CLIP4, RAB30, TMEM87A, CTDP1, USP43, CLTC, TMEM44, LITAF, GRIN2D, SMOX, CCSER1, NRDC, IGSF9B, CSNK1A1, NOC2L,
SHH, CENPN, SECISBP2, DDX5, RNF225, SLC9D1, H3-3B, APOL6, USP35, ZDHHC13, SLC37A3, MELK, IRAK1, NMI, PCGF5, NPDC1, SDC1, ARHGEF1, SMPD2, RIPK2, RASSF6, FASN, AGAP3, CASP7, SEMA4B,
DERL1, IQGAP1, GLCE, ULBP1, ATAD5, ZMYM2, TNFRSF14, LIPH, ZNF282, GDF15, SSR3, XPOT, UPK3B, MAMDC2, MYCBP2, LMAN1, KPNA6, KBTBD2, NUDC, RBCK1, OSBPL5, CASZ1, ORAI2, OCIAD2, CD151,
XIAP, RNASE12, RHOG, PAF1, CLDN12, TSKU, BAK1, NHSL3, SLC7A8, EFNB1, PPP1R12C, ATOSA, SLC25A5, PRR5L, MRPL13, PTPRF, RABGGTB, MAP2K7, MLLT6, TSSC4, CEP15, TATDN1, VNN1, INPP5K, IQCE,
DIAPH2, GLB1L2, ANKRD27, RNF43, FAM221A, PDZD8, BICDL1, DNAJC10, CEP152, UBE2J2, LURAP1L, BNIP2, CTBP2, PLA2R1, MNMIP1, SESN2, ABLIM1, INKA2, EHF, CRKL, RAB3IP, ITGA1, SLC16A4, PKD1, SPNS2,
VWA7, HOXB5, SLC3A2, CSNK1G3, GMDS, CAPN1, R3HDM2, PPM1N, RICTOR, RAB7A, SELENOW, BTC, ZDHHC20, EIF1, PIK3R3, MDC1, SGMS2, FAM3D, ERBIN, ATOSB, SLC39A6, SLC33A1, ZBTB7B, FBXL19, DSG2,
PDAP1, SGCB, TAC4, GPR153, ALDH16A1, SMCHD1, NBEAL2, PTPRB, EFHC2, LUC7L2, INPP4B, CTBP1, LMNA, SRRM1, ZNF862, ZNF438, FNDC3A, UBE2E3, LRRC57, BUB3, RND3, SLFN5, ABCG1, TTF1, RAB11A,
MAP3K21, CRYBG1, MAP7D1, TACC3, PIP5K1C, FERMT1, UCP2, REPS1, MARK2, ACTR3, CDC6, EMC10, MMAA, AKR7A2, PRDM8, TNFSF13, GALNT12, CD47, MAP4K2, GCC1, FTL, GYG1, IL13RA1, COPS5, PDCD6,
YRDC, PMPCA, BOK, CLCN3, MGST1, LRIG3, TRIM41, ZNF598, UBQLN1, IFFO2, BRCA1, STRBP, ITGB8, COG3, DPY19L1, MKRN1, DHX15, CCDC9, CISD3, DRAM2, EFHD2, TTC9C, OAS1, PFN1, PIR,
ZNF888, TRERF1, FIS1, SULF2, DSG4, TNFRSF11A, FHL2, ARPC1B, GCNT3, NOA1, GNB1, ZNF587, KDSR, CCDC33, ZNF841, LNX2, CEBPG, PHF20L1, ADAM9, SELENOF, NMUR2, TRAF7, PLEKHH2, AIFM2, NT5E,
TRIB1, SEC16A, MTAP, CNBP, SCEL, CEBPB, PIAS1, PLP2, HYAL3, HLA-F, VSIG10L, CCPG1, ZBTB18, ANO1, C5orf34, SMIM44, RTN4, ADPGK, PLEKHG2, NHLRC2, YKT6, IKBKG, PLOD3, TAGLN2, MATCAP2,
STAT6, TAF2, DNM1, BFAR, FANCI, ADGRB1, CDT1, QSOX1, DNAJA4, GSTO2, RCC1, ATG13, TRIM47, NCOR2, TMC8, MEN1, PPP1R11, ECE1, THSD4, SPIRE1, EEF1A2, RIPK3, AKNA, SARS1, TAF4B,
ETV6, TANK, NF1, LARS1, CDKN2D, ZFAND1, OGFR, ATL1, SH3RF1, FAM110C, SERP2, PFDN2, PPP1R14B, IGFBP6, LYPD4, LRRC8E, MFN1, DENND6B, MAPRE3, MTSS2, CSRP1, TP53I11, NOXO1, SEC61B, RNF145,
EIF5AL1, NUMA1, HLA-E, LGALS3BP, ASNS, UBR5, TECPR1, DIS3, RNF139, SETD7, IER3, DNM2, NMRK1, CEP170B, MPP3, ZFP36L1, KCTD15, TBPL1, NIBAN2, RBBP7, TNNC1, MMAB, PTPRH, CD44, TNFAIP2,
ARPC5L, CHRAC1, PPCDC, TRIB3, PLAA, S100P, DPP9, B4GALT3, ACSL1, MACROH2A1, ARAP1, HRAS, ZNF579, PSMA5, POLR1D, MAEA, WASF2, ATP13A2, SBF2, GHITM, SACK1H, B2M, CTTNBP2NL, SCARF1, DNAJB4,
RABGAP1L, PLAUR, RAD21, ITGB5, MAFK, NR1D2, TMSB4X, SLC67A1, TUT7, DTHD1, PRKCE, SMIM22, ZFYVE19, MAOA, WLS, UBR1, HEBP2, LTAP1, CC2D1B, ATAD2, SSRP1, ITGB6, RASA4, FGF21, DGKZ,
NHS, NTHL1, SDHA, DGKD, WNT4, DUSP22, ITGA3, ZDHHC11, MYO1E, BHLHE41, ZDHHC9, GOLPH3L, MNS1, NTAQ1, POLD1, TNFSF10, DENND1B, EHD4, COL4A2, RSKR, PARP8, CNDP2, PLAAT3, METAP2, CD58,
SPRYD3, TBC1D3L, NANS, RNF10, ARIH1, RIPOR1, YARS1, KLK8, CYRIB, TTBK2, GREP1, MPHOSPH9, ADM2, SH3KBP1, DAB2IP, ZFAND5, TXN2, HDLBP, DBNL, MICA, CD82, SUV39H1, LASP1, TRAPPC9, RASA3,
AZGP1, TGM2, FARP1, ARSD, KLC1, NECAP2, MYL12B, PEF1, KIF23, RCC2, EIF3I, C6orf141, AIDA, FAF1, EXOC1, DYNLT1, DEDD2, IL4R, SLC7A1, KYAT3, NIPA1, DKC1, PLK3, HAUS6, PLK4,
MYH14, CARS1, ATG2A, NSMCE2, GNL2, CCDC198, VAPA, MYEF2, MMP1, CEP85, SLC7A11, SLC12A2, EXPH5, EIF4G3, RNPEP, PDE8A, ZNF521, AXIN1, CHD3, HUWE1, ENTPD6, CETN2, DNAJC12, ZNF706, PLIN4,
KIF27, IFT57, ROGDI, TAF6, ZNF143, ACTR1A, MVK, NEO1, EGLN2, ENTPD2, RAB10, OSTC, ZDHHC18, PIAS3, PABPC4, IRS2, UBE2H, MAN2B2, TRIM29, ZC3H11A, AMPD3, C1orf21, UGT1A10, PPP1R26, CEP97,
ISG20, CEACAM7, EHD2, BCAR3, NUSAP1, RNF19B, RHOT1, KCTD5, ZNHIT2, AHCYL1, RAET1L, PLXNB3, ZNF875, VBP1, SNX1, GARS1, CMTR2, NME2, PREPL, IFI27L2, ARPC2, GPR87, ATP9A, CYFIP1, GARRE1,
CAMSAP1, TOX, SBSPON, TRMT112, CCT6A, BRD10, HMGN4, SLC44A4, SEC24D, CDC42SE1, SPATA6L, BPTF, ITPRID2, NEBL, GOLGA6L9, PIP5K1B, LYZ, NFIA, USP24, IFIT5, GTPBP1, SULT2B1, NKD2, SINHCAF, PPP6R1,
CPT1A, EEPD1, NCAPD3, VCF1, AUH, AAK1, BUD31, RNF41, CPEB2, COL9A3, ST3GAL4, MAF1, ZHX1, MLPH, PRKD2, RPF1, MOCOS, MAFG, PLCB4, RBMX2, IL20RA, GALNT3, TM4SF19, RTL10, ATP11B,
NFE2L3, FAR2, ZUP1, RHBDL2, TAF12, GNL1, FXR2, MTHFD2, DNPEP, SPG21, DCAF12, ZNFX1, HPS3, SNAPC3, TLN1, MTA2, MMP7, INF2, SLC9A1, EMD, ZCCHC2, GRK3, TANGO2, YWHAZ, SH3BGRL3,
TK1, GNAI2, AP1S1, H2BC21, DENND4C, CSTPP1, IRF7, TRIM33, S100A4, EPHB6, SLC41A2, RTN3, PCDHAC2, PI4KB, MGAM2, AMIGO2, MYL6, TARS1, DENND2D, ESYT1, LRRFIP1, TGOLN2, VEGFA, SEL1L3, PROM2,
GNB2, POU3F1, TRIQK, IFITM2, IRF9, BCLAF3, MCAM, MTDH, CLMN, PIM2, CCNI, ENOPH1, SEC14L2, SAMD4B, CKAP5, STK25, PPP1R7, BSPRY, VANGL1, FRYL, TMEM39A, CDCA5, CMBL, COG5, RSL24D1,
LIN37, CAPRIN1, EVPLL, FAM110A, CHMP4C, HS3ST1, GSPT1, GAK, GJB6, RALGAPA2, PRR36, IVNS1ABP, ZFAT, TOM1L1, SREBF1, SLC6A8, MVP, NUB1, MED8, MLXIP, YEATS2, HKDC1, IARS1, GTF3A, BTNL9,
MAP4, WARS1, JAK1, CNN2, NCOR1, FBRS, PFKP

Down-regulated or lower (1401):
SOWAHA, H3C7, SOCS3, HOXA1, SF3A1, ITGA7, THNSL1, SPARC, COBLL1, BCL6, DCPH1, ZDHHC7, KCNAB2, PRDM5, FGD3, PABPN1, AKAP5, SLC16A10, MTARC1, TOMM40L, KIAA1549, FYRD1, SUSD4, KAZALD1, PKDCC,
XYLB, RASGRP1, BPHL, TSPAN13, LIAS, KIF26B, ZNF605, STOM, RMND1, MFAP2, ADH1C, ASXL1, TYRO3, MAPK9, SPG7, STK31, ZNF738, SLC2A3, STT3A, BIN1, SGMS1, IL27RA, VIL1, TTC28, AMACR,
SULT1A3, PPID, PALS1, FRMD4A, SCARB1, MORN3, PSME3IP1, GAL3ST1, NOL4L, HYCC1, DPYSL2, SORCS3, FZR1, LDHD, PCDHGB5, ANKRD40, SORBS2, PLTP, ALG8, TERF2, DNMT3B, UXT, RUNX3, TIMM22, CCDC136,
ZFP36L2, MED9, NT5DC2, PDHB, EIF3L, GMPR2, EPM2AIP1, PHLDB2, BRD7, HGSNAT, SORD, DACT2, ATP5MG, TTC36, NTF3, SFRP5, PID1, FAM117A, AUTS2, UNC93A, CLUH, SLC38A4, PDGFA, OS9, AGMAT,
ZCCHC24, POU4F1, RNF157, SLC26A11, FOXN3, HEBP1, IL18, MCM3AP, TMT1B, MYCN, SLC35F5, JRKL, LHPP, COL27A1, LTK, CD300LF, ST3GAL6, NAT10, MFGE8, ERLIN1, TTC31, RTL8B, DGAT1, OXCT2, MTA3,
PALS2, MRPS27, GALNT6, PLPP3, IDH1, FERRY3, NHEJ1, PIK3R2, SLC35D2, FLRT3, TMEM256, PCDH7, CREB3L3, FMOD, ZDBF2, CENPV, SIK3, PDPR, KANK1, CEP250, SVEP1, ANKRD16, SUPT16H, WWTR1, GID8,
ZNF607, RNASE2, CPA2, ZNF260, LRRC27, ABHD6, MRI1, PRAMEF8, SIAE, NAIP, LIMK2, ZNF708, FRAS1, IL18BP, RAB37, CRTAP, CNNM3, LOX, ERBB2, OSGEP, PAQR8, ENPP7, CISD1, BMF, TOMM22,
ZNF675, ALDH7A1, SLC5A9, CAPN7, ISOC1, CPA6, ZNF608, PCYOX1, ATP5PO, ZNF266, SLC5A6, TACC2, TIMM8B, ADAT2, ANKMY2, HAUS4, A1CF, FGL1, TRAM2, NUDT12, GGT7, ASTE1, SLC13A2, CBY2, SLC35B3,
SIRAL2, KCNN4, NMNAT2, NDUFB5, CDK5RAP3, EME1, SFI1, WWOX, HPDL, IRAG2, CPLANE1, HEATR3, HMGCS2, ATOX1, PHYH, RBPMS, FRS2, PDIA5, PTK2B, BEX2, LYRM9, PCSK9, FUCA2, ARSL, MRPL24,
ABCA3, ATRAID, ABRACL, MANBA, TNXB, ALDH5A1, DIDO1, UBP1, PLXNC1, CDC123, FBLN2, HS6ST2, TSPAN7, BEND3, AKR1E2, CDIP1, CCDC51, TRIM3, MRPL11, UHRF1, RAPH1, FAM32A, HNRNPC, ENTPD1, FCHSD2,
PGAP4, GLYAT, COX4I1, HEMK2, PRRT1B, FILIP1L, ASCL2, PDZRN3, METTL8, KLHL13, HNF1A, P3H2, SFTPA2, TOP6BL, C1R, SIRT3, SLC7A7, NUP93, NPTXR, SYNPO, OAT, PRDX4, PLA2G15, DMKN, HADHB,
SPATA7, DDX50, MGAT4A, METAP1D, EHD1, MPP2, SLC36A1, ANKS6, TBCK, VPS11, SLC19A3, MICAL3, FOXA1, SERPINC1, ITFG2, NCSTN, SMYD5, ACD, SOX6, ALDH6A1, GSAP, SAP30L, TMEM97, DKK4, CDH17,
ZFYVE26, ENTPD7, PIK3R1, PEBP1, FZD4, MISO1, CAPN14, UNC13C, SOAT1, WASHC2C, INTS4, HTRA1, MAP7D2, MGST2, NSMCE4A, PALM3, ANPEP, SERPINF2, SGSM1, FETUB, TTC13, SERPINH1, ALG1, ZFHX3, PNLIPRP2,
EPHA4, HEPACAM2, MAPK1, RBP4, CNNM4, LAMC1, RPRD1B, APLP2, CPVL, CBX2, SDHC, AIMP1, PKHD1, FHIT, GGCX, FOXN1, ZNF248, EML1, NOTCH3, CHST15, CCDC25, XPA, LCT, CCDC142, KCND3,
MXRA7, ADGRG6, C1S, RBM5, CENATAC, NINL, NDST1, SCGN, ATXN1L, TTI1, GM2A, TGFBI, SRSF5, SMIM10, LOC102724023, INPP5J, ADGRL1, POLR1A, ATP1B3, RPS25, ADCY1, METTL16, CDX2, SSTR1, LIPC,
KCNK5, KIAA1191, ANKRD33B, MAT1A, ADGRD1, NLK, DDIT4L, NFS1, NCOA1, SLC10A1, PHB2, CCAR2, AQP11, MYO1E, TACC1, A2M, TCEAL4, HADHA, ZPR1, TOB1, GNS, NDP, ZNF302, SMIM10L2B, GALNT2,
CNN3, IGSF1, ACVR2B, ACO2, BMP2, ZFTA, IFT27, HMGN3, MLH3, PRCP, CHD6, RASD1, SRGAP2, GTF2H2, MBTPS2, CDH15, REEP5, JPH2, WEE2, MAN2B1, LDAH, GRID1, FGFR2, RPE65, LAMA1,
CD302, TGIF2, RASL11A, MMP11, SELENOP, DUS2, CNTLN, QARS1, CEL, AFG1L, HLF, ZNF84, ALDH1A1, GNA11, STK4, TENT5C, SORBS1, PARVB, SUGCT, POFUT1, SLC22A17, AK1, NCOA5, AP5M1, XPNPEP3,
PLLP, SP8, MAPK4, CTSB, ATRN, GCNT2, ZNF219, ANAPC5, EIF4EBP2, SMYD2, AP3M2, RPTOR, SNX30, CCL28, NDUFB8, MIMS2, RBM12, CAMKV, DCTN5, NDUFA6, ESRRG, DHRS7, FAM3B, ZFP90, ZNF629,
TM9SF4, CAMKK2, PXMP4, NPC2, PTTG1IP, ZNF445, ACAD10, ORM2, BCAS3, OLR1, EDC4, CCR6, MRPL10, LPIN3, FAM217B, APOC1, NFATC2, RHBG, RDX, CREG2, HINT1, ID2, ANG, FOXP1, NADK2,
FZD5, SLC68A1, IQGAP2, ATP8A1, SUOX, FOLR2, TRPM6, NDUFV1, ACADSB, AGFG2, DARS2, SPMIP4, ISM2, SLC46A1, FOXP4, ACAD8, LTBP1, EPHX2, NCOA4, SNURF, RYR2, PRTG, ANKS4B, GOLM1, UNG,
ATF7IP, DYNLL2, NIT2, CRIM1, DDX17, LBX2, PAPLN, LACTB2, DCAF5, RAMP2, PTPRM, ATP11C, NUBPL, SIGMAR1, SFMBT1, MTIF2, SERPINA1, VTA1, TMEM254, UQCRC2, COCH, PAQR7, TCTN3, ZC3H14, KLC3,
SERPINA9, PEPD, CERS1, TAL1, ASAH1, IRS1, TMEM38B, LARS2, FRMD6, AIF1L, M6PR, VILL, ARHGAP4, SPINK1, IL17RE, NRCAM, ZNF529, ARL2BP, PLEKHG4, CRNKL1, ERICH4, PRKAR2A, SH3BGRL2, SCRN2, PRPF38B,
FAM177A1, TRAPPC2L, RIN2, COA3, ASH2L, ATIC, SYNGR1, RNASE4, TFF1, LAMTOR1, SLC38A9, COL18A1, PALM2AKAP2, SCRN1, SMOC2, THUMPD3, MYO1D, NIP7, NUDT9, MRPL41, ZNF577, NHERF4, APOBEC3C, PLPP1, SLC18B1,
AKR1C2, INPP5F, NKX1-2, KNG1, NIPSNAP2, TGM3, KHSRP, HNRNPA0, CTSA, LSM6, PHLPP2, FKBP3, TET1, ZNF701, CIDEC, GPRIN2, PROS1, TUBGCP5, RIOK2, CTDSPL, NDUFC2, AMOTL2, FBLN1, SETDB1, AGXT,
DNAH3, GSTM4, TNFAIP1, CMTM4, LDLR, MORC2, CLIC5, NPR1, AASDHPPT, ADGRF4, SLC22A14, SLC35B1, ACOT7, PLEKHG6, CPE, ATP1A4, ZNF785, RIMS4, SUSD2, CXCL16, ANKRD40CL, ARID5B, ZNF331, FUT8, OSBPL3,
SPMIP11, SMARCA1, MPRIP, CLCN5, ZNF512, CLDN19, CDK14, MRPS9, DDX42, MARVELD3, ERVMER34-1, EXD2, MTCL2, CLDN1, SNRPD3, PON2, CABLES2, STK32B, MMP14, DAB2, CREB3L2, SEMA6A, FNTA, ZNF253, SEPHS2,
SRRD, BEX3, NKD1, RHOBTB2, PPP1R9B, AP1M1, AADAT, MERTK, ABAT, STARD7, ABCC6, EP300, TMEM41A, SOAT2, FBXO6, GALM, PLCG1, GAMT, PTPRD, ACKR3, CFAP299, GPX3, FAIM, DEFB1, ANK3,
COL12A1, CST3, TTC3, GGA2, ARHGEF26, NECTIN1, SPECC1, ARRB1, RSAD1, RNF121, TMEM245, UQCC1, MRPS16, NR5A2, GALK1, SERPINA10, OSBP2, ADAM23, TTC7A, LGALS3, DERA, LPCAT3, SERPINA12, TMPRSS4, SHISA8,
TCAF1, TMEM25, ATP5MJ, SEPTIN3, CYTH3, GDPD5, LRIG1, SPTLC3, WWC2, GAA, CRADD, SAT2, RTL8C, ZDHHC24, DMD, KSR1, GSTA4, RAB11FIP1, BMP8B, ATP11A, CCNB1IP1, FDX1, CBX1, PDZK1, MCCC2,
GALNT5, TM6SF2, SULT1C4, P2RY6, CREG1, ALPP, MPZL1, URB1, ATP6V1C2, DNAJC15, TBL1X, DRAM1, TMEM150C, PWWP3A, XYLT2, EPB41L1, COL6A1, ACOT2, TRIM35, PRDX5, NECTIN3, CDHR5, RALGPS1, SLC39A5, PARM1,
FUS, ZNF354B, TSR1, TMCO1, ZBTB38, DECR1, SYT17, LAPTM4A, FAM168A, GYG2, POLDIP2, GBA3, CHCHD10, VGLL4, DCBLD1, SRSF8, MEST, WDR59, PRPF8, RNF170, ZNF420, ZNF488, GPAM, ZCCHC14, DENND5B,
AQP4, ATP5F1C, PI15, DYNLL1, CWC15, C3, ANGPTL3, GALNT1, GINS2, SLC7A6, EIF2B1, TAB3, XPC, ATP6V1B2, SLC23A1, EXOC7, SVIL, CDHR2, CD99, NBPF1, FOXRED2, TLE2, PROM1, RRP1B, TBX2,
COX15, SLC7A2, ELP3, TYW1, CPM, CERK, DTX3, ADAM22, CCDC85C, CALM1, MYH10, DHRS11, RCAN1, ADGRV1, BNIP3, GPR176, MUSK, TOX4, BAMBI, KIF20A, PPFIBP2, PARD3B, SEMA4G, STARD10, ZNF566,
TMEM131, PBLD, RAB11FIP3, ECI2, CCNJL, C16orf96, TAS2R1, SGCE, CIDEB, APPL2, KAT6A, CROT, ST3GAL2, UQCRC1, SPATA20, GNAL, FLVCR1, PCBD2, TSPAN6, EBPL, RFTN1, ITSN1, SMARCD1, SLC9B2, MOGAT3,
SUCLG1, SCN5A, RTN4IP1, YTHDF1, NDST2, ABCC10, ZMYM3, PSKH1, CPNE1, SMG8, PLEKHH1, LRFN1, ZNF141, MAB21L4, DEPDC7, GJB1, ACTR8, ABCC2, ACACB, MYO1A, PTPRU, PLCE1, ZNF287, MTHFD1, ATP5F1A,
NMT2, SUCLG2, CCDC117, SARAF, FN3K, SNX5, KIF12, ZC4H2, PAGE4, GMNN, HNMT, XG, MAP3K7CL, EFCAB13, CACNA1D, CASP3, C2CD5, MCM6, CGN, PDZD4, CRTC3, CASC3, COBL, FAM169A, DOCK5,
TTPAL, ABCA1, FBXO2, NHERF1, BASP1, CFTR, NDUFS1, ELFN2, CCDC69, AKAP7, INSR, MIURF, STMN3, COXFA4, MAPKAP1, DNMT3A, MGST3, FSAF1, HIC2, TGFB1I1, FBXO44, PLCB1, DLAT, ST13, DNASE1,
REEP6, LDHB, NRROS, LYRM4, RBBP9, RBM17, CRYZL1, RNF26, LRPPRC, C11orf24, NXF1, PLS3, TMEM164, ERBB3, CPQ, UBE4A, C8B, MYO1B, PON3, ACOT12, GCNT1, SETMAR, LGR5, PLPBP, CNTNAP2,
PRR15L, SLC38A1, CBX6, CKB, ERLIN2, ADH5, IL2RG, ST6GALNAC3, SMTNL2, RPS15A, ADGRL3, HOMER3, ITLN2, TNFRSF1B, ZNF618, SNX2, ETNK2, SYNJ2BP, HEPH, FAM13B, CALCOCO2, PUDP, HPR, SIPA1L1, TMEM177,
TMEM176A, LLGL1, AAMDC, XYLT1, ATP7B, SESTD1, EIF5, GSDME, SHANK3, NR2F2, SRPRB, KIF20B, B4GALT4, DSPP, CDS2, RASSF4, TNNI3, GSPT2, NDUFB3, LMNB2, RPL36, FITM2, CRBN, NRIP3, EEF1B2,
PPP1R3B, CCDC141, TFF2, SELENON, AIG1, TCF7L2, CFB, REEP1, COL5A2, LRRC75A, SLC26A2, AGPS, IHH, AKAP10, FBXW2, C4BPA, GLCCI1, SMIM7, GLG1, FARSB, SLC39A14, KLHDC2, PSEN1, FABP1, OCA2,
MYORG, TECR, YLPM1, DMTN, APEX1, CHRNA1, SLC7A8, SORBS3, PBXIP1, SLC20A2, CCNYL1, WASHC2A, GUCA2A, ATP5PF, CUBN, DZANK1, SYT15B, SLC35E3, GATA3, SLC49A4, CEBPA, GOLIM4, ZNF300, CASK, TULP4,
EIF4A2, ATP13A1, TFDP2, SEMA4C, PBX1, PDIA6, ABCB6, ZNF747, ARID3A, PBX2, NPIPB15, HLTF, SHANK2, TRIP6, GSTA2, CAVIN1, VDAC1, ACAD11, SLC17A1, APOBEC3F, FLNC, DTX4, SEMA5A, DNAJC22, ALKBH8,
LYN, ZNRF1, GPLD1, TMEM45B, SERPIND1, PHAF1, UBAP2, TTC5, PRXL2A, ACKR2, CTNNBL1, ARHGAP28, NIPSNAP1, MRPS25, CPB2, NHSL1, ACSS1, SLC22A23, SPON1, COQ9, PTCD1, LTV1, SYTL2, SRSF6, PGF,
NSA2, C4BPB, ATP5MC3, TUBG1, IMPDH2, RIN3, LRP6, AFM, TLN2, ST6GAL1, CERS2, PRTFDC1, RRBP1, KCNJ16, HEXB, SLC39A11, ZNF606, SH3RF2, PLAGL2, PRDM11, CHST3, IARS2, RAB29, PTPRG, DDX1,
TIMP2, CHDH, VPS26B, DPP4, PER3, RARS2, ACSF2, SNX19, LYPD6, ANAPC1, TMEM37, RFLNB, NOP56, SLC25A13, UGT2A3, ARHGAP17, CLU, COMMD7, S100A14, MPC2, THRB, ATPAF2, KCNE3, PHLPP1, GLUL,
KAT14, TAPBPL, LPAR1, NKAPD1, CNPY2, GATA4, URAD, BDH2, MGA, CNKSR3, IYD, TMEM120A, FKBP11, PIGU, PYGL, ACAA1, MTARC2, PCP4L1, SLC2A2, FUOM, EHHADH, ATP6V0A1, TMEM117, SLC51B, PTDSS1,
MPG, TCF7L1, GBX2, STRADB, RAPGEF1, PPP2R3A, ANO6, MYOF, MTG1, DDX27, BRSK2, MAF, OBSL1, PPP2R1B, SCPEP1, DDX19B, MPZL2, STAT5B, ATP5MC1, IQSEC1, KDM2B, LGALSL, AK4, ANKRD44, ZMYND8,
EPB41L2, SNRPD2, FAXDC2, GLMP, SLC40A1, C2orf72, TGFBR3, GLS2, TMEM98, PLA2G12B, LGSN, DNAH6, SOX2, ACVR1B, IL17RB, COL5A1, SYCP2, CLN3, MAGED1, SP9, ACOD1, CITED2, CTSV, ESRP2, ZNF395,
PAG1, ATP10D, AQP3, EFNB3, NEB, DDC, P2RY1, RNF130, CHORDC1, PODXL2, ASAH2, ORM1, ALDH18A1, NES, RPL15, SUSD1, BMS1, SIK2, APOA5, VDAC3, KCNH4, AIF1, NEK9, AJUBA, CILK1,
PCSK1N, QPRT, RBM4B, APBB2, UGT2B7, SCN8A, EFR3B, AKAP1, TCOF1, SNX4, CIRBP, CTSL, CDC23, DDHD2, FMO5, CABP5, CCR1, CYB5B, CNEP1R1, POGLUT3, PLIN2, C1orf115, GAS6, CYP27A1, KANSL1,
DEGS1, TYW2, F7, NFE2, ERAP1, FSTL5, CLNS1A, PLP1, DAG1, HSPE1, DUSP9, AAR2, AMOTL1, CIAPIN1, AGL, CORIN, USP28, JAGN1, NAB1, MOCS1, SMPX, KIAA1217, SHPRH, SMARCC1, SESN3,
TECTB, EXOC6B, SLC25A20, NCK2, NECAB3, OSGEPL1, OGFOD1, TMEM80, C1orf116, EAPP, APOH, LONP2, IRX3, TMEM200A, RPL27, PNPO, ABCB10, TENT5A, PACSIN3, TEX2, RNF185, NDUFV3, GLYCTK, CHRNA2, PCNX4,
TESK2, RNF5, BCL2L11, CFAP68, KREMEN1, CYP20A1, CALD1, ADNP, ZNF718, LUC7L3, BCKDHB, TUBB6, ARAP3, PTCD3, OXA1L, SLC25A15, SACM1L, MLH1, DGAT2, MRPL13, EIF2AK4, WTIP, GGH, FAM20C, OCLN,
TTC38, ZBED1, LRMDA, ZCCHC9, GLB1, MAK16, TNS3, FBXO9, DIP2C, DMRTA2, CSRP2, TMPRSS2, BLMH, AFMID, SNF8, HEG1, TNFRSF11B, TENT4B, SLC23A3, AMOT, COG2, FREM2, INTS10, RBM11, FGFR3,
VMA12
